Set: CDK12 HCT116 knockdown GSE58107
Species: Homo sapiens
Database: Enrichr library RNA-Seq Disease Gene and Drug Signatures from GEO
Study: GSE58107
Set type: genes differentially expressed between conditions of a GEO RNA-seq study
Resource: http://www.ncbi.nlm.nih.gov/geo/

Up-regulated or higher (495):
ATP2A2, MACF1, COPA, HSPA4L, RTN4, UBR5, ZBTB20, NRSN1, HNRNPL, UTRN, ASCC3, PRPF8, GFPT1, PPIB, TSPAN5, DYRK1A, SCRN1, CD44, STIP1, PSMD8, PFN1, APLP2, CDK6, HERC2, WDR74,
PTDSS1, CLIC1, MDM2, MED13, UBA6, TMEM64, MMADHC, DMXL1, DDX1, PHACTR2, ALCAM, ARCN1, WDR1, ARL5A, USP22, MED13L, PSMD14, CEP350, ACTN4, MT-ND2, LRPPRC, UBE3C, ANXA1, ARHGEF12, TAOK1,
OAZ1, ODC1, MET, FLNA, HNRNPU, SLC2A1, UGGT1, MT-CO3, ARFGEF2, AHCTF1, IPO7, G3BP2, UHMK1, CNN2, AFF4, MORC4, FLNB, YWHAB, KRT8, MYH9, SERPINB5, PPEF2, MT-CYB, TAF1D, CACUL1,
MT-ND6, PSMA7, CAND1, SSR3, SFXN1, CALM2, SPTAN1, SPAG9, VPS13C, PRKAR1A, CUL4B, MT-CO2, POLR2A, TOP1, SF3B3, MCL1, DSP, FASN, CCT6A, PIK3C2A, ZNF518A, GNA13, CDCP1, NUP188, NOMO2,
ITGA2, DOCK5, RPN1, G3BP1, SSR1, ACTB, MIB1, ARHGAP29, DICER1, TLN1, CHD4, POLR2B, ACSL4, MPRIP, PDS5A, PSMD2, RANBP2, AMFR, PHLDA1, PALM2AKAP2, SNX14, DST, TJP1, TNPO1, ADAR,
CRIM1, EPHA2, KMT2C, AGO2, EIF3A, HSPA8, PABPC1, ACLY, CNBP, CCT3, CAPRIN1, ZDHHC20, HSP90AB1, EEF1G, DDB1, PGAM1, CSE1L, CCT2, PRKDC, NUP98, TOR1AIP2, FAT1, YWHAZ, ADAM19, PKM,
BPTF, EIF3C, MT-CO1, KRT18, MAPRE1, IQGAP1, NUFIP2, MT-ATP6, ADAM9, PHB1, APP, PTGES3, DDX3X, CDC42BPA, HNRNPA2B1, AP2B1, MAN1A2, ANKRD30BL, HNRNPK, GLG1, EIF2S1, SSRP1, USP47, CALR, CDV3,
LRP6, ECT2, NPEPPS, SMS, CLTC, PFKP, SEC23A, TUBB, ARL5B, TNFRSF10B, TPR, LAMC1, KPNA2, MYL12B, ITGB1, CELF1, SLC16A1, ACTR3, BLTP2, HIPK3, UBA2, PALLD, NOTCH2, LAPTM4B, DNAJA1,
PUM2, UBC, ATRX, HEATR1, TM9SF3, ACAP2, ITGA3, PTPRG, ATP13A3, BZW1, LDHA, PLCXD2, GDI2, BIRC6, KDM1A, EIF4H, CTNNB1, FAM91A1, DHX15, P4HB, MBNL1, PDZD8, RCC1, TMEM45A, ETF1,
RAD21, SORL1, ZNF106, EIF3B, SON, RO60, DNMBP, PRKACB, SLC12A2, MTRNR2L12, MAPK1, TM9SF2, VCL, TFRC, EREG, SELENOT, MYL12A, CCT4, KPNA3, AKAP9, CTNND1, DDX5, CTNNA1, UBR3, HECTD1,
CLPTM1L, CSDE1, PPP2R1A, JMJD1C, UBE4A, YME1L1, AP1G1, AP2M1, DDX6, RIC1, H3-3B, PLEC, LARP4, AC010970, EIF4A1, ESYT2, SPOPL, TASOR2, DIS3, GALNT1, TRIP12, COPB1, PDCD11, NEDD4, CHUK,
GRB2, CSNK1A1, DSG2, ARPP19, HMGA1, MT-ND5, TUBB4B, DDX24, DDX21, SLC38A1, MTRNR2L8, KPNB1, SNRNP200, ANKRD17, HSPH1, PRDX3, SRSF6, MT-ND1, LRRC58, EI24, PPP1R15B, NFAT5, KRR1, SOD2, PSME4,
DIP2B, MT-ND4, MYO6, SMURF2, EXOC5, RRM2B, KIF1B, VPS13A, IGF2R, H2AZ1, UBR4, MSI2, SETX, WDR82, BCL2L1, SMG1, LRBA, MAPK6, HSPA4, XPO1, ACTR2, LIN7C, IARS2, BCLAF1, HUWE1,
RMND5A, GAPDH, AHNAK2, KDM5B, STT3B, NPLOC4, PIKFYVE, NCKAP1, ERBIN, UBE3A, ATP1A1, ATP5F1A, PSMD1, ENO1, RABGGTB, RDX, SPCS3, GCN1, TAF2, MYCBP2, DHX9, CCDC47, LRRC59, SEC61A1, PARD6B,
SERINC1, MTMR4, HSPA5, APBB2, SF3B1, MAL2, PPP1CC, CCT5, RBMX, PGAM5, PLEKHB2, UBQLN1, ABLIM1, DNAJC10, PANK3, FRAS1, NOLC1, DUSP6, RPS6KB1, SURF4, BSG, ADGRG6, BTBD1, ABL2, BTBD9,
AP000769, SETD7, EFR3A, ARHGAP5, YWHAQ, EIF4G2, HSPA1B, CCT7, PAPOLA, LYPLA1, CCNC, TNKS2, PRRC2C, YWHAG, ASPH, BTF3, HNRNPA3, SPTBN1, DYNC1H1, ROCK1, GNS, MACROH2A1, TRIO, TMOD3, CAPZA1,
API5, TUBA1B, MTRNR2L1, HNRNPR, SLC35F2, YES1, ATP5F1B, DDX18, MDN1, GMFB, U2SURP, CAPN2, ADH5, BLOC1S6, ANXA2, CDKN1A, SLC7A11, CAVIN1, RRN3, ITGA6, CLIC4, GAN, TCP1, CTNNAL1, TOP2B,
TRIM28, PTPN11, DKK1, SMARCA5, TMEM107, UBR1, TXNRD1, NCOA4, YOD1, HSPD1, NT5E, NME1-NME2, TXN, HSPA9, FXR1, HMGA2, DCBLD2, PLIN3, PCDH9, USP34, CCND1, TPM4, HBS1L, EIF1AX, KPNA4,
HELZ, AHNAK, GOLGA4, IGF2BP3, SFPQ, TUBA1C, UBA1, PPP4R3A, ROCK2, VDAC1, USP24, NUP160, ITGAV, ZPR1, SLC25A3, PCNA, PLLP, SPRED1, USP9X, COL12A1, KIF5B, C1QBP, ACTG1, VPS13B, WDFY3,
SYNCRIP, DESI2, HDLBP, UBE2D3, ATP6V1A, NDUFB1, CCDC186, BLTP1, CALM1, MT-ND3, MTATP6P1, DUSP4, EIF4G1, PPFIBP1, CNOT1, HSP90B1, GTF3C1, NAA50, TRAM1, SET

Down-regulated or lower (498):
CDK12, MAN1A1, RPL24, IPO5, MYCBP, ANXA10, RGPD5, H2BC18, TMEM167A, MAGEA2B, RPL36A, ST13, HNRNPDL, RPL34, PDP1, DARS1, RPAIN, ATF4, RPS8, ERRFI1, EIF4BP7, CEBPG, WNT16, RPS27, PTBP3,
PCSK9, ATG12, ZNF277, H1-4, SLC9D1, CCDC18, RPGRIP1L, KIF1C, H2BC17, ACOX1, TMSB4X, NEBL, AKAP12, RPL37A, SLC35A1, TASOR, RPS10-NUDT3, PHGDH, H4C11, RPL9P8, EML2, REEP3, PPIA, IDI1, FYTTD1,
H3C14, PRC1, CENPF, CENPB, RPL26, STK4, MTHFD2L, GART, NUDT3, SIKE1, TES, IMPDH2, MRPS27, CSTF2T, H4C8, RPL41, NSMCE1, ZRANB3, SAT1, CDCA7L, MATR3, PSMD4, NIPSNAP1, NDUFA1, GEMIN2,
ANAPC16, RPA3, CDK1, PCNP, MRPL45, ANKRD26, RPS25, FSCN1, CASP8AP2, EPB41L4A, NUCKS1, MTBP, OXLD1, RRM1, H4C4, POLA1, H2BC4, POLR1G, SCD, SHMT2, TNNT1, PAGR1, CALD1, ASNS, ATP5MF,
AGPAT5, COX7A2L, PNPO, COX15, LYPLAL1, CD9, WDR89, RPLP0, DDIT4, MYC, H4C3, SLC39A14, SFR1, ZNF367, RPS3A, MPHOSPH9, RPL13, DFFA, RPLP1, RIMBP3C, RPL28, PMAIP1, UNG, TMBIM6, HIBADH,
RPS23, EIF2S2, ZNF121, S100A14, H2AC11, CEP120, GINS1, ZNF252P, RPS24, SERINC5, H2AC25, TRIM2, CXADR, NAXE, MTHFD2, H2BC21, RNF5, STOML2, WDR73, NUP37, RPS6, BRI3BP, CIRBP, ETNK1, TRMT10C,
ARPC1A, DNAJC22, MCM7, H3C13, ADM, SQLE, LSM4, MIS12, H3C15, FRAT2, RBM15B, RPL32, SNRPD1, NCAPG, INSIG1, SEC11A, EMG1, NIPAL3, FADS1, C14orf119, HSP90AA1, PARPBP, RPS15A, EME1, RSL24D1,
H2AC4, H2BC12L, TATDN1, UBTD2, PM20D2, RPL7, S100A6, USO1, H4C14, ZMYM1, TPM2, TMEM256, FDFT1, NABP1, HARS2, F2RL1, RPS3, ELP3, ARHGAP19, EID1, RPL35, RBBP4, H2AC12, GABPA, COMMD8,
WDHD1, CAMLG, MID1IP1, KRT23, H1-2, RPL17, ODAD2, MPST, EEF1D, KLHL24, TAF12, H1-0, CCNL1, PPARG, OMA1, ICMT, ADGRF1, ASS1, MSMO1, GNL3, JPT2, H2AC14, METTL2B, BRIP1, DYNLT3,
GALE, ZMAT2, H2AC15, TERF2, CEP68, AIF1L, TMSB10, NQO1, UQCRB, C8orf33, COX5B, ITPRID2, HLA-A, THG1L, RPL13A, FANCD2, SERF2, NMRAL1, LYRM7, MYO1E, SLK, CYP24A1, P4HA1, RPL22L1, H4C1,
YIPF6, GCAT, MLEC, WDR54, H2AC21, RPL29, TSC22D1, H3C6, GLUL, MMACHC, NIFK, KIF18A, KITLG, N4BP2L2, CSTF3, CEP55, ORC3, GPX4, H2AC7, DNAH14, ADD3, METTL14, KLF4, MTUS1, GTPBP10,
NPM3, RAB26, ZNF766, RPL38, IER5L, UHRF1, METTL2A, RAP2B, NELFE, ATP5PD, DHX40, PTMAP5, H3C12, DHRS3, NRIP1, DEPDC1, PFKL, SGPL1, SENP3, VMP1, LARS1, AP3S1, AP1S3, CIBAR1, TWSG1,
RPL7A, VPS35, UBB, ARF3, RPS14, MTAP, SMARCD2, PGK1, RPL9, TRA2B, SACK1A, RPL31, H4C16, IQCE, H2AC20, HMMR, OSGEPL1, CLDN7, LACTB2, CRELD2, SOD1, CCNB1, H2BC26, RP1-34B20, ZNF397,
H2AC13, CHMP1B, CNDP2, H3C4, ABCC2, MPI, PAFAH1B2, XRCC6, SKP2, H2BC5, HAUS4, GMPR2, NPM1, VRK1, DPH5, CAMK2D, ESRRA, HTRA2, MAD2L1, BROX, RUFY1, FIBP, LDHB, RPF1, GNAI1,
SNX5, OCIAD1, GTF2H2B, PRIM1, EIF4B, ESCO2, H2BC27P, H2BC11, RPS12, SLC38A2, MKX, PHB2, RPS4X, RPL39, ACSL5, ZMAT5, RPS21, EIF2S3, PRDX2, RPL23, KRT19, DNAJC14, DCAF16, TRMT112, BNIP3L,
RBM3, ZCCHC7, SLC39A11, MTIF2, IBTK, FLOT1, RPL23AP42, NME2, CCDC66, CPOX, THOC6, EEF1A1, HR, TBC1D31, UBE2T, SMIM30, MRRF, H4C5, KHNYN, INTS14, RAP2A, TIMMDC1, RNF141, HNRNPA1, S100A4,
TTK, CHMP2A, KLHDC3, NSA2, ARL14EPL, CDC6, H2BC7, MAPK9, RPL27, UBXN1, TGIF1, ID1, PPIG, KNTC1, RBSN, KIF3B, DHFR, EIF3CL, H2AC17, LRRC75A, SCAMP1, H2BC15, RPRD1A, NCAPG2, EZR,
TBC1D16, XIAP, RBM8A, ELF3, ESYT1, BRCA1, PPCS, NDUFB5, SOX4, RPL15, H2AC6, RPS2, JUND, HMGB2, PTMA, EXOSC2, PSME1, ZNF740, H2BC13, ZFP62, LPAR3, CYP51A1, FAM3C, MGAT2, RPF2,
CFDP1, LGALS1, MRPL42, AURKB, RPS29, RBM39, AZIN1, CUTC, GDF15, H4C15, LMNB2, RPL4, FEM1A, MCM10, RPS27A, UBA52, TIAM1, POLR2D, FZD3, PDCD4, TXNDC5, SUDS3, SELENOH, TIGD5, RNASEH2A,
MBTD1, RPL35A, H4C2, H2AC19, BUB1B, H3C10, H2AX, RPS20, ACAT1, APEX1, TSEN2, RPS16, SLC5A3, EEF2, ID3, RPL37, H3C2, YARS1, RPL12, H2AC18, CAPG, ARL4A, NCBP2
